# Almonertinib (mesylate)_NCI-H2122

Organism: Homo sapiens
Source: Harmonizome dataset Tahoe Therapeutics Tahoe 100M Perturbation Atlas
Set type: drug perturbation
Association: gene-drug perturbation associations by differential expression of gene following drug perturbation
Measurement: gene expression by RNA-seq

Almonertinib (mesylate) perturbation in NCI-H2122 cell line (Tahoe Therapeutics)

Increased expression (100):
- NDRG1 (N-myc downstream regulated 1)
- ERO1A (endoplasmic reticulum oxidoreductase 1 alpha)
- HSP90B1 (heat shock protein 90 beta family member 1)
- HOOK2 (hook microtubule tethering protein 2)
- ZNF292 (zinc finger protein 292)
- TRIO (trio Rho guanine nucleotide exchange factor)
- AGAP1 (ArfGAP with GTPase domain, ankyrin repeat and PH domain 1)
- DTNA (dystrobrevin alpha)
- ELL2 (elongation factor for RNA polymerase II 2)
- MACF1 (microtubule actin crosslinking factor 1)
- SMYD3 (SET and MYND domain containing 3)
- FAM13A (family with sequence similarity 13 member A)
- CEMIP (cell migration inducing hyaluronidase 1)
- EGFR (epidermal growth factor receptor)
- FLNB (filamin B)
- NKD1 (NKD inhibitor of Wnt signaling pathway 1)
- RPL26 (ribosomal protein L26)
- SAMD4A (sterile alpha motif domain containing 4A)
- HNRNPA2B1 (heterogeneous nuclear ribonucleoprotein A2/B1)
- TANC2 (tetratricopeptide repeat, ankyrin repeat and coiled-coil containing 2)
- ESYT2 (extended synaptotagmin 2)
- NGLY1 (N-glycanase 1)
- GBE1 (1,4-alpha-glucan branching enzyme 1)
- ARB2A (ARB2 cotranscriptional regulator A)
- PDPK1 (3-phosphoinositide dependent protein kinase 1)
- PMEPA1 (prostate transmembrane protein, androgen induced 1)
- TAF1D (TATA-box binding protein associated factor, RNA polymerase I subunit D)
- RPS25 (ribosomal protein S25)
- SEPTIN9 (septin 9)
- METTL15 (methyltransferase 15, mitochondrial 12S rRNA N4-cytidine)
- CCNY (cyclin Y)
- RNF213 (ring finger protein 213)
- ATRX (ATRX chromatin remodeler)
- APBB2 (amyloid beta precursor protein binding family B member 2)
- BACE2 (beta-secretase 2)
- CMSS1 (cms1 ribosomal small subunit homolog)
- GNPDA1 (glucosamine-6-phosphate deaminase 1)
- RAD51B (RAD51 paralog B)
- PCNX4 (pecanex 4)
- GRB10 (growth factor receptor bound protein 10)
- CD46 (CD46 molecule)
- CD47 (CD47 molecule)
- EFNA5 (ephrin A5)
- ANKIB1 (ankyrin repeat and IBR domain containing 1)
- TAS2R14 (taste 2 receptor member 14)
- DOCK5 (dedicator of cytokinesis 5)
- MARK3 (microtubule affinity regulating kinase 3)
- DSCAM (DS cell adhesion molecule)
- SPG7 (SPG7 matrix AAA peptidase subunit, paraplegin)
- SIPA1L3 (signal induced proliferation associated 1 like 3)
- ZFHX3 (zinc finger homeobox 3)
- NRG1 (neuregulin 1)
- BNIP3L (BCL2 interacting protein 3 like)
- ABHD17C (abhydrolase domain containing 17C, depalmitoylase)
- TTC17 (tetratricopeptide repeat domain 17)
- PAXBP1 (PAX3 and PAX7 binding protein 1)
- NFE2L1 (NFE2 like bZIP transcription factor 1)
- SMC3 (structural maintenance of chromosomes 3)
- IGF2BP3 (insulin like growth factor 2 mRNA binding protein 3)
- ANKRD11 (ankyrin repeat domain 11)
- FNDC3B (fibronectin type III domain containing 3B)
- LATS2 (large tumor suppressor kinase 2)
- KIAA1958 (KIAA1958)
- AHNAK (AHNAK nucleoprotein)
- KDM4C (lysine demethylase 4C)
- TMEM14B (transmembrane protein 14B)
- AKAP12 (A-kinase anchoring protein 12)
- AOPEP (aminopeptidase O (putative))
- JARID2 (jumonji and AT-rich interaction domain containing 2)
- BLTP3B (bridge-like lipid transfer protein family member 3B)
- KCNMA1 (potassium calcium-activated channel subfamily M alpha 1)
- PRPF6 (pre-mRNA processing factor 6)
- VEGFA (vascular endothelial growth factor A)
- JMJD1C (jumonji domain containing 1C)
- EEF1A1 (eukaryotic translation elongation factor 1 alpha 1)
- ERC1 (ELKS/RAB6-interacting/CAST family member 1)
- APP (amyloid beta precursor protein)
- HLA-A (major histocompatibility complex, class I, A)
- P4HA1 (prolyl 4-hydroxylase subunit alpha 1)
- HNRNPU (heterogeneous nuclear ribonucleoprotein U)
- ETS2 (ETS proto-oncogene 2, transcription factor)
- RASAL2 (RAS protein activator like 2)
- NCOR2 (nuclear receptor corepressor 2)
- USP47 (ubiquitin specific peptidase 47)
- SIL1 (SIL1 nucleotide exchange factor)
- EIF5AL1 (eukaryotic translation initiation factor 5A like 1)
- CARD16 (caspase recruitment domain family member 16)
- NEMF (nuclear export mediator factor)
- ABCA1 (ATP binding cassette subfamily A member 1)
- TMF1 (TATA element modulatory factor 1)
- PODXL (podocalyxin like)
- MYCBP2 (MYC binding protein 2)
- ATRN (attractin)
- BDP1 (BDP1 general transcription factor IIIB subunit)
- GMDS (GDP-mannose 4,6-dehydratase)
- STAU2 (staufen double-stranded RNA binding protein 2)
- PLEC (plectin)
- VPS13A (vacuolar protein sorting 13 homolog A)
- HNRNPA1 (heterogeneous nuclear ribonucleoprotein A1)
- SEMA4B (semaphorin 4B)

Decreased expression (100):
FTL, GAPDH, IFIT2, TMSB10, PABPC1, VIM, YWHAZ, IFIT3, TAX1BP1, PKM, CYP1B1, LAMB3, CEACAM5, EPS8, NR3C1, RPL35A, ANXA1, SRPK2, ACTG1, B4GALT5, MKLN1, RPS19, NAMPT, ZC3HAV1, SAR1A,
S100A10, FOXO3, GNAS, MAST4, RPS6, PTPN12, RPL19, NPTN, PTMA, RPS24, GOLGA4, NKTR, IFIH1, SNX9, SLC38A1, TPT1, CEACAM6, TXNIP, CTNNA1, TRA2A, RAB8B, AP3B1, H3-3B, SOD2, BAZ2A,
DDX60, SUCO, KDM5B, CCDC6, HIVEP2, RPL12, NCOA3, RABGEF1, SMURF1, RSAD2, RPS11, YWHAB, S100A6, HBP1, OASL, WASF2, PDIA3, GCLC, MYO6, RPS4X, PPP2R2A, ITGA2, MYO1E, DICER1, HMGA1,
CCNI, PRRC2C, AFF4, FOXP1, ASH1L, MAP3K20, NFE2L2, RPLP0, STAU1, BAIAP2L1, AFAP1, RPL21, FN1, POLR2A, TNPO1, ELF3, SP100, CYTH1, CALM1, RPL11, KMT2C, CUL1, SAMD12, SAMD9, CXCL8
